Organism: Homo sapiens
Source: Enrichr library LINCS L1000 Chem Pert
Set type: genes differentially expressed after treatment with a drug or compound
Resource: https://clue.io/

Up-regulated or higher (109):
ABHD2 ACAA2 ADA ADAP1 ADCY9 ADGRG1 ADRA1A ADRA2A ADRA2B AKAP1 AKAP17A ALDH3B1 ANP32A APBA1 APOBEC3A APOBEC3B ARFIP1 ARID5B ASB4 ASGR2 ATOSB ATP2A3 ATP5PF ATP6V1E1 ATP9B
ATXN10 AURKA BCL6 BTBD2 BTF3P11 BUB1 C14orf93 CCL18 CENPC CLEC16A CLSTN3 COPS8 CRTAP CYP1A2 CYTH1 DMWD DNAJA2 DSG2 DUSP11 EDA EDA2R EHD2 ELAVL4 EPB41L3 EPOR
EPS15 EPS8 ETF1 FAM184A FGF14 FRZB GABBR2 GIT2 GNAT1 GNL3L GPATCH1 GPX1 GTF2H2B HNF4A IFRD2 IL16 INPP5B IQSEC3 ITCH ITGB3 ITGB4 KHDRBS3 KLHL35 LGI1 MAP7D3
MAPKBP1 NFIB NPAS1 NPBWR2 NPEPL1 NR2F6 P2RX5 PAX8 PHKB PIP4K2C PKLR PLEKHH3 PMP22 PMPCA PNLIPRP2 POLR2E PPP1CA RARB REEP4 RFPL2 RGS2 RPL18 SHTN1 SMNDC1 ST3GAL6
SYNRG TRIM13 TRPM3 WASHC3 WIPF2 WNT7A WSB2 XK ZNF821

Down-regulated or lower (76):
- ABCA5 (ATP binding cassette subfamily A member 5)
- ABCA6 (ATP binding cassette subfamily A member 6)
- ACSF2 (acyl-CoA synthetase family member 2)
- ACYP2 (acylphosphatase 2)
- ADCK2 (aarF domain containing kinase 2)
- ADK (adenosine kinase)
- AGPAT4 (1-acylglycerol-3-phosphate O-acyltransferase 4)
- ANXA11 (annexin A11)
- APOOL (apolipoprotein O like)
- ARF6 (ARF GTPase 6)
- ARHGAP35 (Rho GTPase activating protein 35)
- ASB1 (ankyrin repeat and SOCS box containing 1)
- ATXN2L (ataxin 2 like)
- BBX (BBX high mobility group box domain containing)
- BCAT1 (branched chain amino acid transaminase 1)
- BCLAF1 (BCL2 associated transcription factor 1)
- BICD2 (BICD cargo adaptor 2)
- BIN1 (bridging integrator 1)
- BLZF1 (basic leucine zipper nuclear factor 1)
- BOP1 (BOP1 ribosomal biogenesis factor)
- CA14 (carbonic anhydrase 14)
- CACNA1I (calcium voltage-gated channel subunit alpha1 I)
- CACYBP (calcyclin binding protein)
- CALU (calumenin)
- CARMIL1 (capping protein regulator and myosin 1 linker 1)
- CD84 (CD84 molecule)
- CDC5L (cell division cycle 5 like)
- CEND1 (cell cycle exit and neuronal differentiation 1)
- CEP76 (centrosomal protein 76)
- CHRNA4 (cholinergic receptor nicotinic alpha 4 subunit)
- CIB2 (calcium and integrin binding family member 2)
- CMAS (cytidine monophosphate N-acetylneuraminic acid synthetase)
- COL10A1 (collagen type X alpha 1 chain)
- COPE (coat protein complex I subunit epsilon)
- COX7A2 (cytochrome c oxidase subunit 7A2)
- COX7B (cytochrome c oxidase subunit 7B)
- CROCCP3 (CROCC pseudogene 3)
- CTTN (cortactin)
- DAXX (death domain associated protein)
- DRAM1 (DNA damage regulated autophagy modulator 1)
- EHMT1 (euchromatic histone lysine methyltransferase 1)
- EIF4G1 (eukaryotic translation initiation factor 4 gamma 1)
- F11R (F11 receptor)
- FDFT1 (farnesyl-diphosphate farnesyltransferase 1)
- GATA3 (GATA binding protein 3)
- GDI2 (GDP dissociation inhibitor 2)
- GFAP (glial fibrillary acidic protein)
- GOLGA2 (golgin A2)
- GPATCH3 (G-patch domain containing 3)
- GPR161 (G protein-coupled receptor 161)
- GPRASP3 (G protein-coupled receptor associated sorting protein family member 3)
- GYG2 (glycogenin 2)
- HAVCR1 (hepatitis A virus cellular receptor 1)
- HROB (homologous recombination factor with OB-fold)
- KCNAB1 (potassium voltage-gated channel subfamily A regulatory beta subunit 1)
- KCNJ12 (potassium inwardly rectifying channel subfamily J member 12)
- LINC00574 (long independently transcribed non-coding RNA 574)
- NMT1 (N-myristoyltransferase 1)
- NOX4 (NADPH oxidase 4)
- NR3C1 (nuclear receptor subfamily 3 group C member 1)
- NTRK2 (neurotrophic receptor tyrosine kinase 2)
- OLFML2B (olfactomedin like 2B)
- OXCT1 (3-oxoacid CoA-transferase 1)
- PIGB (phosphatidylinositol glycan anchor biosynthesis class B)
- PSME2 (proteasome activator subunit 2)
- PXN (paxillin)
- RAB27A (RAB27A, member RAS oncogene family)
- RAC2 (Rac family small GTPase 2)
- SH3BP5 (SH3 domain binding protein 5)
- SLC37A4 (solute carrier family 37 member 4)
- TAF7L (TATA-box binding protein associated factor 7 like)
- TCERG1 (transcription elongation regulator 1)
- TFAP2A (transcription factor AP-2 alpha)
- TRAPPC6A (trafficking protein particle complex subunit 6A)
- ULK2 (unc-51 like autophagy activating kinase 2)
- XBP1 (X-box binding protein 1)

Gene list: CPC003 HCC515 24H-BRD-K61496577 (flumethasone)-10.0
